# LJP005 MCF10A 3H-GSK-1059615-10

Organism: Homo sapiens
Source: Enrichr library LINCS L1000 Chem Pert
Set type: genes differentially expressed after treatment with a drug or compound
Resource: https://clue.io/

Up-regulated or higher (81):
- ABAT (4-aminobutyrate aminotransferase)
- ACSL1 (acyl-CoA synthetase long chain family member 1)
- ADAM10 (ADAM metallopeptidase domain 10)
- ADH1B (alcohol dehydrogenase 1B (class I), beta polypeptide)
- AKAP13 (A-kinase anchoring protein 13)
- ALDOC (aldolase, fructose-bisphosphate C)
- ANGPTL2 (angiopoietin like 2)
- ATP9A (ATPase phospholipid transporting 9A)
- BTG1 (BTG anti-proliferation factor 1)
- C14orf132 (chromosome 14 open reading frame 132)
- CCNG2 (cyclin G2)
- CDKN1C (cyclin dependent kinase inhibitor 1C)
- COBLL1 (cordon-bleu WH2 repeat protein like 1)
- COLEC12 (collectin subfamily member 12)
- CRYAB (crystallin alpha B)
- CSGALNACT1 (chondroitin sulfate N-acetylgalactosaminyltransferase 1)
- CXCL9 (C-X-C motif chemokine ligand 9)
- DEPP1 (DEPP autophagy regulator 1)
- DKFZP586I1420 (uncharacterized protein DKFZp586I1420)
- DOCK9 (dedicator of cytokinesis 9)
- EML1 (EMAP like 1)
- EPHA3 (EPH receptor A3)
- FABP4 (fatty acid binding protein 4)
- FAM13A (family with sequence similarity 13 member A)
- FBXL12 (F-box and leucine rich repeat protein 12)
- FOLR1 (folate receptor alpha)
- FOXO1 (forkhead box O1)
- GATA3 (GATA binding protein 3)
- GBP2 (guanylate binding protein 2)
- GPNMB (glycoprotein nmb)
- H2AC6 (H2A clustered histone 6)
- H2BC12 (H2B clustered histone 12)
- H2BC12L (H2B clustered histone 12 like)
- H2BC5 (H2B clustered histone 5)
- HBP1 (HMG-box transcription factor 1)
- HECA (HECA ribonucleoprotein granule regulator)
- IGF1R (insulin like growth factor 1 receptor)
- IGFBP5 (insulin like growth factor binding protein 5)
- KHDC4 (KH domain containing 4, pre-mRNA splicing factor)
- KIF5C (kinesin family member 5C)
- MAFB (MAF bZIP transcription factor B)
- MAGEA3 (MAGE family member A3)
- MFAP5 (microfibril associated protein 5)
- MGP (matrix Gla protein)
- MXRA5 (matrix remodeling associated 5)
- N4BP2L2 (NEDD4 binding protein 2 like 2)
- NEAT1 (nuclear paraspeckle assembly transcript 1)
- NUPR1 (nuclear protein 1, transcriptional regulator)
- P4HTM (prolyl 4-hydroxylase, transmembrane)
- PAN2 (poly(A) specific ribonuclease subunit PAN2)
- PAPSS2 (3'-phosphoadenosine 5'-phosphosulfate synthase 2)
- PBX3 (PBX homeobox 3)
- PDCD4 (programmed cell death 4)
- PIK3IP1 (phosphoinositide-3-kinase interacting protein 1)
- PLS3 (plastin 3)
- PRKD1 (protein kinase D1)
- PTK2 (protein tyrosine kinase 2)
- RARRES1 (retinoic acid receptor responder 1)
- RGS2 (regulator of G protein signaling 2)
- RSRP1 (arginine and serine rich protein 1)
- RUNX1T1 (RUNX1 partner transcriptional co-repressor 1)
- SCARB2 (scavenger receptor class B member 2)
- SESN1 (sestrin 1)
- SKAP2 (src kinase associated phosphoprotein 2)
- SLC35E2B (solute carrier family 35 member E2B)
- SLC35F2 (solute carrier family 35 member F2)
- SOX4 (SRY-box transcription factor 4)
- SPINK1 (serine peptidase inhibitor Kazal type 1)
- SULF1 (sulfatase 1)
- SYNE2 (spectrin repeat containing nuclear envelope protein 2)
- TCF4 (transcription factor 4)
- TFPI (tissue factor pathway inhibitor)
- TMEM100 (transmembrane protein 100)
- TMSB15A (thymosin beta 15A)
- TMT1A (thiol methyltransferase 1A)
- TSC22D3 (TSC22 domain family member 3)
- TUG1 (taurine up-regulated 1)
- TUSC3 (tumor suppressor candidate 3)
- TXNIP (thioredoxin interacting protein)
- UCHL1 (ubiquitin C-terminal hydrolase L1)
- VAV3 (vav guanine nucleotide exchange factor 3)

Down-regulated or lower (64):
ADORA2B, ADRB2, AQP3, BHLHE40, CCN1, CCND1, CDC25A, CEACAM6, CST7, CSTA, CX3CR1, CXCL1, DUSP4, DUSP6, EGR1, EGR3, ENC1, EPHA2, EREG, FGFBP1, FHL2, FJX1, FOSL1, G3BP1, GLIPR1,
GNA15, GRIA2, HBEGF, HMGA2, IER3, KRT18, LCN2, LGALS1, LIF, MAT2A, MYC, NOP16, PDGFA, PGAM1, PHLDA1, PHLDA2, PI3, PLAC8, PNP, RPIA, RRS1, S100A7, S100A8, S100A9, SCGB2A1,
SDC4, SFN, SLC16A3, SMURF2, SOX9, SPRR1A, SPRY2, SRGN, TACSTD2, TBP, TCL1A, TGFA, TPM4, VAMP8
